Set: CPC019 VCAP 6H-BRD-K24754728-10.0
Species: Homo sapiens
Database: Enrichr library LINCS L1000 Chem Pert
Set type: genes differentially expressed after treatment with a drug or compound
Resource: https://clue.io/

Up-regulated or higher (48):
- COL1A1 (collagen type I alpha 1 chain)
- ABL1 (ABL proto-oncogene 1, non-receptor tyrosine kinase)
- ZSCAN2 (zinc finger and SCAN domain containing 2)
- CLPX (caseinolytic mitochondrial matrix peptidase chaperone subunit X)
- ALPK3 (alpha kinase 3)
- L1TD1 (LINE1 type transposase domain containing 1)
- NAXD (NAD(P)HX dehydratase)
- MNAT1 (MNAT1 component of CDK activating kinase)
- CDK2 (cyclin dependent kinase 2)
- DHRS2 (dehydrogenase/reductase 2)
- CRYZ (crystallin zeta)
- B9D2 (B9 domain containing 2)
- CCHCR1 (coiled-coil alpha-helical rod protein 1)
- CIZ1 (CDKN1A interacting zinc finger protein 1)
- AMZ2 (archaelysin family metallopeptidase 2)
- CA12 (carbonic anhydrase 12)
- PTGER4 (prostaglandin E receptor 4)
- DYRK1B (dual specificity tyrosine phosphorylation regulated kinase 1B)
- DSG2 (desmoglein 2)
- CIB2 (calcium and integrin binding family member 2)
- CLTA (clathrin light chain A)
- BATF (basic leucine zipper ATF-like transcription factor)
- ADH5 (alcohol dehydrogenase 5 (class III), chi polypeptide)
- C5 (complement C5)
- CBFA2T2 (CBFA2/RUNX1 partner transcriptional co-repressor 2)
- HLTF (helicase like transcription factor)
- ARHGAP28 (Rho GTPase activating protein 28)
- AMT (aminomethyltransferase)
- ARPC2 (actin related protein 2/3 complex subunit 2)
- CASP10 (caspase 10)
- RBM15B (RNA binding motif protein 15B)
- ZSWIM1 (zinc finger SWIM-type containing 1)
- CRY2 (cryptochrome circadian regulator 2)
- MAPKAPK5-AS1 (MAPKAPK5 antisense RNA 1)
- DLGAP4 (DLG associated protein 4)
- MSH6 (mutS homolog 6)
- ARL2BP (ARF like GTPase 2 binding protein)
- ERLIN1 (ER lipid raft associated 1)
- CACYBP (calcyclin binding protein)
- ATAD2 (ATPase family AAA domain containing 2)
- ABCA6 (ATP binding cassette subfamily A member 6)
- ZSCAN5A (zinc finger and SCAN domain containing 5A)
- EP400 (E1A binding protein p400)
- CNTN1 (contactin 1)
- NOTCH1 (notch receptor 1)
- GMNN (geminin DNA replication inhibitor)
- ABCA5 (ATP binding cassette subfamily A member 5)
- OSER1 (oxidative stress responsive serine rich 1)

Down-regulated or lower (11):
ITPKA, BEST2, PRPF18, CLCNKB, MTCL1, ECPAS, HNF4A, NUDT7, NCK1, KIAA0319L, STK38
